Almonertinib (hydrochloride)_A-427
Homo sapiens, Harmonizome dataset Tahoe Therapeutics Tahoe 100M Perturbation Atlas

Almonertinib (hydrochloride) perturbation in A-427 cell line (Tahoe Therapeutics)

Set type: drug perturbation
Association: gene-drug perturbation associations by differential expression of gene following drug perturbation
Measurement: gene expression by RNA-seq

Increased expression (100):
HSP90AA1, NLGN1, TMSB10, YBX3, MYL12B, RPS12, PDE4D, NAP1L1, SEMA3A, SMC4, TPT1, TPI1, ANKRD12, YAP1, RPL9, PCDH7, RPS3, RPL35A, RPL26, ASPH, RRM2, PFN1, JMJD1C, NHSL1, RACK1,
SMURF2, TMEM41B, PSMA7, KIF18B, EHBP1, RPS21, EGR1, RPS8, RPLP0, CUBN, RCOR1, ARPC1B, RPL12, SFPQ, TOP2A, PDGFC, TUBA1B, CBX3, CENPF, KLF6, RASAL2, RIMS2, DDX5, KCNQ5, TRA2B,
LDHA, ZNF804A, UAP1, TUBA1C, MTAP, SRGAP1, RERE, SPATS2, HMGA2, RPS4X, RPS7, FAF1, SERPINB2, RPS19, TENM3, RPS24, ARL6IP1, PRDX1, ERBIN, DST, RPL27, SYNE2, LOC102724023, CALR, DOCK1,
CCSER1, KRR1, EDARADD, TMBIM6, RPL23, ATP1B3, CENPE, ETV6, NDC80, RPL18, DUSP6, ASPM, ATP5F1E, PMEPA1, ADIPOR2, ZSWIM6, TM4SF1, MSRB3, PTMA, CMIP, EXOC4, LMO7, TOMM20, MIB1, UBE2E2

Decreased expression (100):
GAPDH, SLC2A3, VIM, AREG, ALDH1A1, MMP12, ERRFI1, SCD, PABPC1, ATP5F1B, EIF1, SETD5, EIF4A2, BCHE, POLR2A, CPOX, HSP90B1, RPS23, NDUFV2, KDM3A, WNK1, TXNRD1, RPS29, PCM1, S100A10,
SLC38A1, PJA2, EIF2AK1, WDR45B, EEF1A1, FUS, ASH1L, AHNAK, THOC1, VMP1, USP9X, SQSTM1, GGNBP2, RPL4, MARK3, BPTF, MBD5, NPM1, USP34, ADAM17, ZBTB20, PDIA3, TAF15, EEF2, RPL8,
GOLGA4, SEPTIN7, CLTC, UBC, HERC4, NCOR1, MAP1LC3B, ARHGAP12, ATP11A, TRMT112, KTN1, YEATS2, PGK1, HNRNPU, KLHL24, ENO1, AKAP9, P4HA1, EPRS1, CLDND1, TAF1D, ZNF207, SBF2, NCKAP1, FTH1,
RPL3, ZNF292, USP53, OGA, RPS15, BTG3, DKK1, HDLBP, TASOR2, SOS1, VPS41, ITGA6, TAX1BP1, RPL38, FTL, MON2, LMAN1, MGAT4C, TMEM123, RB1CC1, MATR3, PTEN, HSPB1, LPGAT1, TRPM7
